# LJP006 MCF7 3H-PHA-793887-10

Organism: Homo sapiens
Source: Enrichr library LINCS L1000 Chem Pert
Set type: genes differentially expressed after treatment with a drug or compound
Resource: https://clue.io/

Up-regulated or higher (75):
- ANXA3 (annexin A3)
- ALDH1A1 (aldehyde dehydrogenase 1 family member A1)
- GSTP1 (glutathione S-transferase pi 1)
- COL1A2 (collagen type I alpha 2 chain)
- GPX2 (glutathione peroxidase 2)
- VWA8 (von Willebrand factor A domain containing 8)
- MLF1 (myeloid leukemia factor 1)
- CDH2 (cadherin 2)
- TGM2 (transglutaminase 2)
- TMEM47 (transmembrane protein 47)
- LBH (LBH regulator of Wnt signaling pathway)
- HS3ST1 (heparan sulfate-glucosamine 3-sulfotransferase 1)
- CETN2 (centrin 2)
- MAGEA6 (MAGE family member A6)
- CXCL1 (C-X-C motif chemokine ligand 1)
- AGR2 (anterior gradient 2, protein disulphide isomerase family member)
- NCF2 (neutrophil cytosolic factor 2)
- TSPAN8 (tetraspanin 8)
- COL6A2 (collagen type VI alpha 2 chain)
- DIAPH2 (diaphanous related formin 2)
- CFH (complement factor H)
- PLCB4 (phospholipase C beta 4)
- NMU (neuromedin U)
- RBP1 (retinol binding protein 1)
- PAPSS1 (3'-phosphoadenosine 5'-phosphosulfate synthase 1)
- G0S2 (G0/G1 switch 2)
- ITM2A (integral membrane protein 2A)
- WFDC2 (WAP four-disulfide core domain 2)
- HLA-DQA1 (major histocompatibility complex, class II, DQ alpha 1)
- QPCT (glutaminyl-peptide cyclotransferase)
- INHBA (inhibin subunit beta A)
- TCF21 (transcription factor 21)
- CES1 (carboxylesterase 1)
- NLGN4X (neuroligin 4 X-linked)
- IGFBP7 (insulin like growth factor binding protein 7)
- CD46 (CD46 molecule)
- DZIP1 (DAZ interacting zinc finger protein 1)
- CEACAM6 (CEA cell adhesion molecule 6)
- RARRES2 (retinoic acid receptor responder 2)
- RPS4Y1 (ribosomal protein S4 Y-linked 1)
- EPHB2 (EPH receptor B2)
- FGFR3 (fibroblast growth factor receptor 3)
- RRAD (RRAD, Ras related glycolysis inhibitor and calcium channel regulator)
- ALDH1A3 (aldehyde dehydrogenase 1 family member A3)
- RAC2 (Rac family small GTPase 2)
- HGF (hepatocyte growth factor)
- LEPR (leptin receptor)
- ME1 (malic enzyme 1)
- P4HB (prolyl 4-hydroxylase subunit beta)
- NES (nestin)
- ALCAM (activated leukocyte cell adhesion molecule)
- CXCL8 (C-X-C motif chemokine ligand 8)
- CD1E (CD1e molecule)
- BGN (biglycan)
- ACTA2 (actin alpha 2, smooth muscle)
- TSPAN6 (tetraspanin 6)
- HAPLN1 (hyaluronan and proteoglycan link protein 1)
- WWTR1 (WW domain containing transcription regulator 1)
- SERPINE2 (serpin family E member 2)
- PGK1 (phosphoglycerate kinase 1)
- STEAP1 (STEAP family member 1)
- COXFA4L2 (cytochrome c oxidase hypoxia associated subunit FA4L2)
- ADD3 (adducin 3)
- OLFM4 (olfactomedin 4)
- UCHL1 (ubiquitin C-terminal hydrolase L1)
- ENO1 (enolase 1)
- MID1 (midline 1)
- EIF5A (eukaryotic translation initiation factor 5A)
- SCGB1A1 (secretoglobin family 1A member 1)
- SORD (sorbitol dehydrogenase)
- PLA2G2A (phospholipase A2 group IIA)
- BHLHE40 (basic helix-loop-helix family member e40)
- MAGEA3 (MAGE family member A3)
- COMP (cartilage oligomeric matrix protein)
- KCTD12 (potassium channel tetramerization domain containing 12)

Down-regulated or lower (50):
- ADM (adrenomedullin)
- ATP1B1 (ATPase Na+/K+ transporting subunit beta 1)
- AURKA (aurora kinase A)
- BAMBI (BMP and activin membrane bound inhibitor)
- CCNE2 (cyclin E2)
- CCNG2 (cyclin G2)
- CDC25A (cell division cycle 25A)
- CDCA4 (cell division cycle associated 4)
- CDKN1B (cyclin dependent kinase inhibitor 1B)
- CEBPA (CCAAT enhancer binding protein alpha)
- CXCL13 (C-X-C motif chemokine ligand 13)
- DDIT4 (DNA damage inducible transcript 4)
- DICER1 (dicer 1, ribonuclease III)
- DNAJB1 (DnaJ heat shock protein family (Hsp40) member B1)
- EIF5 (eukaryotic translation initiation factor 5)
- ESR1 (estrogen receptor 1)
- GABPB1 (GA binding protein transcription factor subunit beta 1)
- GATA3 (GATA binding protein 3)
- GPATCH8 (G-patch domain containing 8)
- HEXIM1 (HEXIM P-TEFb complex subunit 1)
- IER5 (immediate early response 5)
- JADE2 (jade family PHD finger 2)
- KANK1 (KN motif and ankyrin repeat domains 1)
- KRT23 (keratin 23)
- LMO3 (LIM domain only 3)
- MCL1 (MCL1 apoptosis regulator, BCL2 family member)
- MREG (melanoregulin)
- MTSS1 (MTSS I-BAR domain containing 1)
- NET1 (neuroepithelial cell transforming 1)
- NFKBIA (NFKB inhibitor alpha)
- NRIP1 (nuclear receptor interacting protein 1)
- PLEKHF2 (pleckstrin homology and FYVE domain containing 2)
- RND3 (Rho family GTPase 3)
- RRS1 (regulator of ribosome synthesis 1)
- SCGB2A2 (secretoglobin family 2A member 2)
- SLC37A4 (solute carrier family 37 member 4)
- SMAD3 (SMAD family member 3)
- SOX4 (SRY-box transcription factor 4)
- STAT3 (signal transducer and activator of transcription 3)
- SUV39H1 (SUV39H1 histone lysine methyltransferase)
- TASOR2 (transcription activation suppressor family member 2)
- TFAP2A (transcription factor AP-2 alpha)
- TFAP2C (transcription factor AP-2 gamma)
- TIPARP (TCDD inducible poly(ADP-ribose) polymerase)
- TNFRSF21 (TNF receptor superfamily member 21)
- TOB2 (transducer of ERBB2, 2)
- TRPS1 (transcriptional repressor GATA binding 1)
- TSKU (tsukushi, small leucine rich proteoglycan)
- WEE1 (WEE1 G2 checkpoint kinase)
- XIST (X inactive specific transcript)
